Organism: Homo sapiens
Source: Harmonizome dataset Tahoe Therapeutics Tahoe 100M Perturbation Atlas
Set type: drug perturbation
Association: gene-drug perturbation associations by differential expression of gene following drug perturbation
Measurement: gene expression by RNA-seq

Increased expression (100):
- SERPINA1 (serpin family A member 1)
- SVIL (supervillin)
- ENO1 (enolase 1)
- PLCB1 (phospholipase C beta 1)
- IGF2 (insulin like growth factor 2)
- SAMD4A (sterile alpha motif domain containing 4A)
- FAM107B (family with sequence similarity 107 member B)
- PLOD2 (procollagen-lysine,2-oxoglutarate 5-dioxygenase 2)
- HIVEP2 (HIVEP zinc finger 2)
- ARIH1 (ariadne RBR E3 ubiquitin protein ligase 1)
- CRY1 (cryptochrome circadian regulator 1)
- DSPP (dentin sialophosphoprotein)
- PDLIM5 (PDZ and LIM domain 5)
- PAWR (pro-apoptotic WT1 regulator)
- EXT1 (exostosin glycosyltransferase 1)
- ITGAV (integrin subunit alpha V)
- LDHA (lactate dehydrogenase A)
- MBNL2 (muscleblind like splicing regulator 2)
- CRIM1 (cysteine rich transmembrane BMP regulator 1)
- FTH1 (ferritin heavy chain 1)
- CCL20 (C-C motif chemokine ligand 20)
- KYNU (kynureninase)
- FRMD5 (FERM domain containing 5)
- HSP90AB1 (heat shock protein 90 alpha family class B member 1)
- ASAP2 (ArfGAP with SH3 domain, ankyrin repeat and PH domain 2)
- HSP90AA1 (heat shock protein 90 alpha family class A member 1)
- TF (transferrin)
- FOXP1 (forkhead box P1)
- CPE (carboxypeptidase E)
- RPS7 (ribosomal protein S7)
- LRRTM4 (leucine rich repeat transmembrane neuronal 4)
- RPS12 (ribosomal protein S12)
- NFAT5 (nuclear factor of activated T cells 5)
- MYO1E (myosin IE)
- SIK3 (SIK family kinase 3)
- MBNL1 (muscleblind like splicing regulator 1)
- IGFBP1 (insulin like growth factor binding protein 1)
- HERC4 (HECT and RLD domain containing E3 ubiquitin protein ligase 4)
- KLF6 (KLF transcription factor 6)
- FOSB (FosB proto-oncogene, AP-1 transcription factor subunit)
- IMMP2L (inner mitochondrial membrane peptidase subunit 2)
- SYNE1 (spectrin repeat containing nuclear envelope protein 1)
- IGF2BP2 (insulin like growth factor 2 mRNA binding protein 2)
- DCBLD2 (discoidin, CUB and LCCL domain containing 2)
- NEDD9 (neural precursor cell expressed, developmentally down-regulated 9)
- KIF21A (kinesin family member 21A)
- ABTB2 (ankyrin repeat and BTB domain containing 2)
- DSTN (destrin, actin depolymerizing factor)
- FAT1 (FAT atypical cadherin 1)
- SORL1 (sortilin related receptor 1)
- ATP1B1 (ATPase Na+/K+ transporting subunit beta 1)
- LIMS1 (LIM zinc finger domain containing 1)
- ENAH (ENAH actin regulator)
- RFX3 (regulatory factor X3)
- DLC1 (DLC1 Rho GTPase activating protein)
- KALRN (kalirin RhoGEF kinase)
- JMJD1C (jumonji domain containing 1C)
- NSUN6 (NOP2/Sun RNA methyltransferase 6)
- FARP1 (FERM, ARH/RhoGEF and pleckstrin domain protein 1)
- NKD1 (NKD inhibitor of Wnt signaling pathway 1)
- GK (glycerol kinase)
- PSME4 (proteasome activator subunit 4)
- VCL (vinculin)
- AFF1 (ALF transcription elongation factor 1)
- SOX9 (SRY-box transcription factor 9)
- PTP4A1 (protein tyrosine phosphatase 4A1)
- DOCK4 (dedicator of cytokinesis 4)
- TNFRSF21 (TNF receptor superfamily member 21)
- RAI14 (retinoic acid induced 14)
- KIF1B (kinesin family member 1B)
- GRB10 (growth factor receptor bound protein 10)
- CAPZB (capping actin protein of muscle Z-line subunit beta)
- RAB10 (RAB10, member RAS oncogene family)
- DNAH17 (dynein axonemal heavy chain 17)
- RASA2 (RAS p21 protein activator 2)
- RNASEH2A (ribonuclease H2 subunit A)
- VMP1 (vacuole membrane protein 1)
- DIP2B (DIP2 acetate--CoA ligase B (putative))
- TCIM (transcriptional and immune response regulator)
- ANKRD1 (ankyrin repeat domain 1)
- PPP1R12A (protein phosphatase 1 regulatory subunit 12A)
- FOXO1 (forkhead box O1)
- PER2 (period circadian regulator 2)
- ID2 (inhibitor of DNA binding 2)
- SLC41A2 (solute carrier family 41 member 2)
- FNBP1L (formin binding protein 1 like)
- FAM13A (family with sequence similarity 13 member A)
- MALRD1 (MAM and LDL receptor class A domain containing 1)
- ERN1 (endoplasmic reticulum to nucleus signaling 1)
- CLIC4 (CLIC family member 4)
- FAM135A (family with sequence similarity 135 member A)
- ASXL1 (ASXL transcriptional regulator 1)
- DUSP16 (dual specificity phosphatase 16)
- SKIL (SKI like proto-oncogene)
- SMURF2 (SMAD specific E3 ubiquitin protein ligase 2)
- GNB1 (G protein subunit beta 1)
- RABGEF1 (RAB guanine nucleotide exchange factor 1)
- IGF2BP3 (insulin like growth factor 2 mRNA binding protein 3)
- DNAH5 (dynein axonemal heavy chain 5)
- TRIO (trio Rho guanine nucleotide exchange factor)

Decreased expression (100):
SERPINE1, APOA2, AKAP12, GAPDH, APOB, C3, PABPC1, RPS6, CP, SLC38A2, RBM39, RPS19, GMDS, MARCKS, FN1, RPL11, MT2A, FNDC3B, SDC4, H1-0, RPL35A, RPL34, ELL2, MDM2, HSP90B1,
AMBP, A2M, ASPH, HMGA1, GPC3, APOE, EML4, KDM3A, ACSL3, PCBP2, RPS5, NDRG1, RPS29, ACSL4, RPS11, RBPJ, RPS10, ITGA1, TM4SF1, FLNB, P4HB, RPS21, ITIH2, RRBP1, CCNL1,
BRD4, TPT1, MAP1LC3B, NPAS2, SCD, ICAM1, FMNL2, UBC, LRMDA, RERE, CANX, EIF1, RPS23, RPS13, TMEM123, ITGB1, KDM7A, LOC112694756, UGP2, PGK1, FBF1, LYZ, NCOR1, CAMK2N1, SOD2,
MYL12B, ZMYND8, RPL32, RPL8, RPL38, TRIM26, UBXN4, ACTG1, MT1X, NPR2, RSL1D1, GPC6, GSE1, HSPA5, HIF1A, RSRC2, RPL19, EPAS1, VPS54, PTMA, SLC6A8, WSB1, TM9SF3, SP3, RPL4

Gene set: Everolimus_HepG2/C3A
Everolimus perturbation in HepG2/C3A cell line (Tahoe Therapeutics)
